LJP005 HA1E 24H-crizotinib-3.33
Homo sapiens, Enrichr library LINCS L1000 Chem Pert

Set type: genes differentially expressed after treatment with a drug or compound
Resource: https://clue.io/

Up-regulated or higher (35):
FGFR2, SPRED2, DNAJB6, FADS1, GPNMB, KCNJ2, LYST, SERPINF1, MTSS1, IGFBP2, CAPG, CHI3L1, PLAU, H2BC5, SOX9, CYBRD1, BEX1, INSIG1, MMP9, IGL, CX3CR1, SC5D, SLC43A3, LTF, TNFSF10,
FBP1, TPSAB1, ASPN, ARL4C, PFKM, ELOVL6, TRIM2, FDFT1, PCDH17, RTN1

Down-regulated or lower (23):
- ADM (adrenomedullin)
- AMD1 (adenosylmethionine decarboxylase 1)
- CDH2 (cadherin 2)
- DKK1 (dickkopf Wnt signaling pathway inhibitor 1)
- DMAC2L (distal membrane arm assembly component 2 like)
- DSP (desmoplakin)
- DUSP1 (dual specificity phosphatase 1)
- EGF (epidermal growth factor)
- FOLR1 (folate receptor alpha)
- GADD45B (growth arrest and DNA damage inducible beta)
- HOXC6 (homeobox C6)
- IARS2 (isoleucyl-tRNA synthetase 2, mitochondrial)
- IGFBP3 (insulin like growth factor binding protein 3)
- LOX (lysyl oxidase)
- MAGEA6 (MAGE family member A6)
- NPR3 (natriuretic peptide receptor 3)
- RAB11FIP1 (RAB11 family interacting protein 1)
- RRS1 (regulator of ribosome synthesis 1)
- SERPINE1 (serpin family E member 1)
- SLC26A2 (solute carrier family 26 member 2)
- SRC (SRC proto-oncogene, non-receptor tyrosine kinase)
- TES (testin LIM domain protein)
- VCAN (versican)
